Gene set: Identifying Calcium Channel Blocker GSE129793 4
Species: Homo sapiens
Database: Enrichr library RNAseq Automatic GEO Signatures Human
Study: GSE129793
Set type: genes differentially expressed between conditions of a GEO RNA-seq study

Up-regulated or higher (250):
ZNF804A CNTNAP2 KLC3 ABI3BP PCDHGA9 GPR135 FAM184B CYP7B1 RP11-762I7.5 RP13-104F24.1 HSD17B2 UVSSA BOLA1 LL0XNC01-116E7.1 KRT18P34 CTC-493P15.2 LRRC37A9P SLC19A3 LRP5L MYORG CCDC30 DSTNP1 PRR14L PARD3B ZNF682
ZNF385C CDC20B ADRA1A ANKUB1 RP11-302B13.5 ARHGAP25 CAPS CRACR2A CDK10 SLC47A2 DOCK5 CHURC1-FNTB RP11-34P13.15 RP11-468E2.2 KRT18P5 CEACAM1 RP11-75L1.2 SPIN2A CTD-3105H18.18 RP11-454L9.2 ZNF485 ZNF783 RP13-582O9.6 TMEM266 HSD17B7P2
AC008072.1 RP11-274B21.12 SLC16A4 CH17-5A7.1 AF111168.1 GRM3 SPATA31G1 TGFBR3L TSNARE1 RP11-561C5.4 EPHB6 ABHD16B DGCR5 CYP17A1 ITGB4 CCDC13 MSL3B POM121B ZNF714 LRRK1 ZNF658B AP000275.65 H3P16 FANCA RP11-274B21.2
CCL22 TPTE2P2 SNCAIP RP5-1022E24.6 CYB561A3 CNTRL HLA-DMA PRH1-PRR4 CICP27 AMDHD2 MINDY4 RNASE4 NPIPA1 CNTNAP3P2 WDR83 DNM3 RP5-864K19.6 SLFN12L RP11-834C11.7 NOTCH4 ANKRD20A3P DIPK2B FREM2 GPER1 SLC5A2
FAM86DP NPHS1 TNFAIP2 ZNF165 RGS12 CELSR1 RP11-677M14.6 CD300E SLC13A5 TRA2A RP11-309L24.4 RP11-529K1.3 COL4A4 ZNF26 TMEM138 PCDHGA12 NBPF2P ROBO1 SHOX CSAD TNRC6C TBC1D3I RP11-474G23.1 GTF2H4 PLXNC1
TRAIP SLIT3 RP11-949J7.8 KMT2D RP11-927P21.7 FAR2P1 TNR ADAM28 RP11-497H16.5 NBPF19 ADGRE2 NT5C1A RP11-347C12.1 AC005086.3 KIF5C TAC4 TTLL3 RP5-1198O20.5 NUTM2D ALX3 ZNF223 GPR75 CMSS1 POLR2J2 ANKRD36
PCDHB14 MANEAL SPDYE2 GPR75-ASB3 ACP7 PRR19 RP11-98J23.1 AKAP3 MTCL2 CDRT4 AC083899.1 CLSPN TIMELESS EIF3CL GTF2IP20 TMPPE CDKL1 CEP128 RAD54L2 SVEP1 CDK3 DNHD1 SMG1P2 DTD2 CTSK
ELAPOR1 RP11-242D8.3 HDAC4 RBM4B TTC21A CYP3A5 GALR1 CHRD KDM5A LONRF2 UTP14C SMIM22 AL136097.1 CIITA MAFA TET3 PCNT CPSF4 FAIM ING5 RIPOR3 HCG27 ADRA2C MSH5-SAPCD1 BTBD8
CCDC150 RCE1 NINJ2 OR7D2 BEAN1 ZP3 TRPC3 TMEM191B NBPF20 ADAMTSL3 RP1L1 VCPKMT RGPD5 OR7E14P ZBTB7C RP4-777O23.3 RP11-434D12.1 KMT2A DNAH5 RP11-974F13.5 ATXN7L1 ZC3H12D RP11-313P13.4 LMNB1 WDR4
CC2D2B ISY1-RAB43 ABCA8 RPL36A-HNRNPH2 SLC35E1P1 FAM186B GPAT2 MTMR10 GABRP NPIPB4 DIP2C-AS1 CACNA2D3 RP11-586D19.1 C10orf67 RP11-561B11.2 GRIN2C LRRC37A4P ANKLE1 FAM27B FDXACB1 PCDHB3 RP11-468E2.1 LAMA5 CD37 SHPK

Down-regulated or lower (250):
DESI2, TMEM60, TPP2, THAP5, PHF1, GPHRB, TIMM10B, PCGF5, UBE2Q2P16, FRG1, GRK4, IFNAR1, SCAMP1, ASNSD1, LDHA, NIPSNAP3A, GPR22, RP11-111M22.2, PRR4, SREK1IP1, LDHAP4, EEF1A1P13, AC002310.11, PSMD6, RWDD1,
NECAB1, DSTN, CTC-554D6.1, ISCA2, LRMDA, AC006449.1, VIPR2, RETREG1, MDH2, SPIN2B, LA16C-306E5.2, RSPH9, CORO2A, THOC7, IFNGR1, PRDX3, PPP1R3D, NGLY1, ETV4, PLN, NOL3, RAB7A, FBXO2, COX5A, CMAS,
LL0XNC01-116E7.4, PMS2P6, AL513122.1, MBTPS2, ENO2, PRR5L, MZB1, RAB6A, RWDD4, LYPLA1, VAPA, C7orf25, CCDC160, TPMT, GRIA1, HEBP1, CD9, FAM216A, LSM12P1, PFDN4, RPL17-C18orf32, TEX30, TXNDC9, CIBAR1, EXOC6,
RPF1, SFXN4, TMCO1, COPS2, DDX11L9, NXT2, TUBA1C, RP5-1187M17.10, CRIPT, EEF1AKMT2, LSM11, GDF15, PNPLA8, RIOK2, SLC9A4, CLEC3A, ACTR10, ZNF610, VDAC1, CEP164P1, DIPK1A, PPP2R3C, PLPP7, GYG1, ZNF138,
AC006449.2, NCEH1, VEGFB, SETD9, RBM18, HOGA1, AGA, GPX3, SEC24B, VDAC2, RP11-305M3.2, PPP1R35, DENR, ETFRF1, EIF3E, GPR146, TMEM102, GUF1, GLO1, BBS12, GOLT1B, RP11-114M5.1, ZNF502, RP11-504G3.4, MOB4,
CTD-3138B18.4, MTREX, PTGES3, AL135787.1, SLC38A2, HELQ, TMEM123, PLS1, DPM1, UCP2, SIRT4, LSM12, HS6ST2, NR4A1, RP11-435I10.4, TPRG1, WDSUB1, METTL23, CD34, COXFA4L2, C11orf96, ACTR6, KCND1, TMED7, MMGT1,
COX6A2, RP11-108O10.8, PLAA, PRELID3B, TNFRSF6B, LYPLAL1, SEPTIN6, BTF3L4, VBP1, RP11-290H9.2, CARNMT1, DYNLT3, PKM, CUL4B, HPRT1, NPY6RP, GTF3C3, FSBP, PTGDS, IPCEF1, GRPEL1, VTA1, SLC2A1, CCNYL2, SIGIRR,
COG6, TGDS, SLC2A10, AC004980.9, NUDT15, RAB43, ATP2A3, MPC1, RP11-574F21.3, MOSPD2, RNF5, MSMO1, PIP5K1B, NDUFV2, AL022067.1, TPI1, RAB11A, EIF2S1, TFG, TMEM176A, ESD, ALDOA, PGK1, RRAD, IPO7,
POLR2M, SYCP2, PPME1, CNOT11, RP11-463D19.2, INPP4B, RCN1P2, MTRF1L, COPS8, FAM131C, CNST, NOL11, SLC7A5P2, SLC67A1, C4orf33, ATP1B4, PAQR8, CES2, POT1, RNF2, RWDD2A, RAB3A, STXBP3, NRAP, VNN1,
AASDHPPT, PPIF, HTATIP2, SNX6, NAMPT, CLDN6, ARL8B, OTULINL, ZNF25, PDCD5, THAP2, PLA2G12A, MCUR1, TRIP4, TRMT10C, IDH3A, KRT10, GRSF1, DCUN1D1, C5orf22, SPATA31H1, RP11-611O2.3, SPCS2P4, HPDL, SCLY
